Organism: Homo sapiens
Source: Harmonizome dataset NIBR DRUG-seq U2OS MoA Box Gene Expression Profiles
Set type: drug perturbation
Association: gene-drug perturbation associations by differential expression of gene following drug perturbation
Measurement: gene expression by RNA-seq

Increased expression (19):
RPL18A, RPL35, LGALS1, NDUFB7, RPS5, TMEM258, C19orf33, UBC, LAMTOR4, RPL8, RPS14, CST3, RPL18, MRPL41, RPS3, PRDX5, UPP1, PHPT1, EDF1

Set: AB-27-LS15_0.01uM
Dose=0.01uM, bisindolylmaleimide VIII, Protein Kinase C (PKC) Inhibitors;Non-Steroidal Antiinflammatory Drugs targeting CAMK2D, PRKCA (Novartis, 2403)
Link: https://pubchem.ncbi.nlm.nih.gov/compound/2403
